Gene list: BRD-A48237631_-666_HEPG2_6.0_h_10.0_um
Species: Homo sapiens
Database: Harmonizome dataset LINCS L1000 CMAP Signatures of Differentially Expressed Genes for Small Molecules
Set type: small molecule perturbation
Association: gene-small molecule associations by differential expression of gene following small molecule perturbation
Measurement: gene expression by L1000 assay

Increased expression (85):
1060P11.3, AIM2, AKAP8, ALG13, ANXA1, ARL4C, ASNS, ATF3, BTG2, CA2, CD9, CDKN1A, CDKN1C, CHI3L1, CLCA4, CLDND1, CREBL2, CSTA, CTTN, CXCL10, CXCL13, CXCR4, CYBRD1, DLX2, DUSP14,
EFNB2, EGFL6, EMP1, ENO2, EPB41L3, FXYD3, GABARAPL1, GATA2, GATA3, GBP2, GLA, GOLGA8B, HLA-DQA1, HLA-DQB1, HOXB6, IDO1, IGFBP5, INA, JCHAIN, KLF4, KLHL21, KRT13, KRT14, KRT5, KYNU,
LUM, MAFF, MFAP5, MIR22HG, NELL2, NLRP2, NR4A2, OAT, PEA15, PERP, PLAAT4, PMAIP1, PRKAR2B, PSMD10, RALGDS, RGS2, SCGB2A2, SESN1, SH3BGRL, SNAI2, TBC1D9, TESMIN, TFAP2A, TJP1, TMEM158,
TPD52L1, TRBC1, TRIM2, UBE3B, VAMP3, VIM, VTCN1, WARS1, XIST, ZNF331

Decreased expression (51):
AKAP12, ALDH1A1, APOD, ARID4B, BEX1, CCNA2, CDH2, CST1, CXCL1, CXCL14, CYTL1, DDX3Y, DKK1, DLGAP5, DNAJB1, EIF1AY, FASN, FOLR1, FOXJ3, GPSM2, GPX2, HOMER1, HSPA8, KHDRBS3, KIF14,
LPP, MAP4K4, MNAT1, MYC, NFIB, NRIP1, NUP62, ODAM, PLAC8, PLK1, PTPN12, PWP1, QPRT, RPS11, RPS4Y1, SMARCA4, SOBP, SPATS2L, TFPI, TGFBR2, TLE1, TSKU, TSPAN8, TSPYL5, WIPF2,
ZFP36L2
